Gene set: oxandrolone homo sapiens gpl97 gds1334 chdir
Species: Homo sapiens
Database: Enrichr library Drug Perturbations from GEO 2014
Study: GDS1334
Set type: genes differentially expressed after treatment with a drug or compound
Resource: http://www.ncbi.nlm.nih.gov/geo/

Up-regulated or higher (192):
224429_X_AT 234807_X_AT 240205_X_AT 242888_AT 243442_X_AT 244197_X_AT AA921687 ACSS2 ACTB ACTG1 AF194537 AI355000 AI371550 AI378282 AI492388 AI690169 AK023870 AK024599 AK024819 AK025217 AK027219 ALPK2 AMOTL1 ANAPC16 APOC2
AQP4 ASB4 ATAD3B ATP5IF1 ATPAF1 AW138143 AW294083 AW444619 AZI2 BBX BE326919 BE549909 BF056369 BF056892 BF514098 C11orf96 C4orf54 CAMKK1 CAPNS1 CAPRIN1 CAVIN4 CDK13 CFL1 CIART CMBL
CMYA5 COLCA1 COPS9 COQ5 CPAMD8 CREBZF CSDE1 CXXC5 CYB561D1 EEF2K EFR3B EGR1 EIF2S3 ETS1 EVPLL EXOSC6 FEM1A FSD2 FUNDC2 GKN2 GPD2 GTF3C6 H3P6 HJV HSPA8
HSPB6 HSPB8 IFTAP IGFN1 IGK ITGA8 ITGB6 JPH1 JPT1 KCTD10 KIF1B KLHL31 KLHL41 KY LARS1 LGALSL LHFPL6 LMOD2 LOC100131138 LOC100505956 LOC493754 LOC646214 LPIN3 LRRC39 LRTOMT
LYRM7 MALAT1 MALSU1 MBNL1-AS1 MIB1 MITF MRLN MRPL27 MRPS15 MT-CO3 MUSTN1 MYLK NAA50 NANOS1 NARS1 NATD1 NDUFAF8 NDUFB9 NDUFS8 NECTIN1 NLGN2 NLN NPNT NR1D2 OAZ1
PCF11 PDP1 PEBP4 PECR PHF10 PHF5A PHKA1 PI16 PKIA PLCD4 PLN PLPP7 POPDC1 PRKAG3 PRR11 PTGR1 QNG1 R44149 RAB10 RABEP1 RAPH1 RBM24 RCSD1 RFLNB RNF144B
RNPS1 RPL21 RPP25L RPS24 RPS27A RPS6KA3 SCUBE3 SELENOH SERF2 SERTAD1 SLC35D4 SLC35F5 SLC38A2 SNHG6 SOCS3 SOX6 SPEN-AS1 SREBF2 SYNPO2 SYPL2 SYTL3 TCEA3 TECPR1 TEF TGFBRAP1
THBD THNSL1 TIMMDC1 TINF2 TMEM38B TMOD4 TOMM6 TRDN TRIM4 UBE2R2 UBXN2A USP16 USP54 YAP1 YWHAG ZNF286A ZYG11B

Down-regulated or lower (93):
AA992149 ADHFE1 ANAPC11 ANKRD10 ANKRD23 ATOSA BEST3 C12orf75 CCDC80 CCNL2 CD36 CFL2 CHMP4B COQ10A COX4I1 CXCL14 CYBRD1 DDIT4L DDX5 DNAJA4 EEF2 EGLN1 EIF3D EIF3F FBXO32
FBXO40 FYTTD1 H19 IL17D KANSL3 LMAN1 LOC100129550 LOC100507246 MAP3K20 MCU MICOS10 MRPS24 MYOM3 NBPF10 NBPF11 OCIAD1 PDK4 PPDPFL PRKAB2 PRKG1 PRRX1 PTEN RCOR3 RNF146 RNF7
RORC RPL10A RPL12 RPL17 RPL18 RPL19 RPL28 RPL30 RPL34 RPL35 RPL35A RPL37 RPL4 RPL7A RPL9 RPS10 RPS11 RPS13 RPS16 RPS3A RPUSD4 SCARB2 SETD7 SIX1 SMDT1
SMG1 SMTNL1 SMYD1 SNHG1 STUB1 TIMP2 TMBIM4 TMEM106B TMEM245 TMEM38A TNRC6A TP53INP1 TPM3 TRIM7 TTN USP13 WIPF3 ZRANB2
